# CRCGN013_HEPG2_24H:A24

Organism: Homo sapiens
Source: Harmonizome dataset Carcinogenome Chemical Perturbation Carcinogenicity Signatures
Set type: small molecule perturbation
Association: gene-small molecule perturbation associations by differential expression of gene following small molecule perturbation
Measurement: gene expression by L1000 assay

phenformin 1.24 um perturbation at 24 h in HEPG2 (Carcinogenome)

Increased expression (18):
PPARG, MYLK, CHN1, LCN2, HLA-DMA, NOSIP, CDPF1, ADAT1, CIAO3, USP6NL, SSBP2, HOXA10, GPER1, WASF3, NR3C1, RRS1, LRP10, ANO1

Decreased expression (20):
- SLC35F2 (solute carrier family 35 member F2)
- ACOT9 (acyl-CoA thioesterase 9)
- TARBP1 (tRNA guanosine 2 -O-methyltransferase TARBP1)
- LDHD (lactate dehydrogenase D)
- NRIP1 (nuclear receptor interacting protein 1)
- CHMP4B (charged multivesicular body protein 4B)
- SLC25A13 (solute carrier family 25 member 13)
- PTPRK (protein tyrosine phosphatase receptor type K)
- IARS2 (isoleucyl-tRNA synthetase 2, mitochondrial)
- RNF167 (ring finger protein 167)
- CASP7 (caspase 7)
- NVL (nuclear VCP like)
- RFC2 (replication factor C subunit 2)
- PCNA (proliferating cell nuclear antigen)
- CD320 (CD320 molecule)
- CRELD2 (CRELD disulfide isomerase 2)
- LOC124907782 (dual specificity protein phosphatase 22)
- TLCD3A (TLC domain containing 3A)
- HERPUD1 (homocysteine inducible ER protein with ubiquitin like domain 1)
- TXNDC9 (thioredoxin domain containing 9)
